Set: CPC006 NCIH2073 6H-BRD-K28907958-11.1
Species: Homo sapiens
Database: Enrichr library LINCS L1000 Chem Pert
Set type: genes differentially expressed after treatment with a drug or compound
Resource: https://clue.io/

Up-regulated or higher (71):
LAP3, C11orf71, CARMIL1, ESR1, GPR22, TCERG1, FOXC2, NOP14-AS1, GNAI2, ADSS2, GNRHR, ASB4, EMC7, ALX3, ARL4A, CILP, OR2B2, GYG2, ATOX1, HTR5A, UBQLN2, HEMK1, REX1BD, IL6ST, ATP2C1,
LARP1, STXBP1, P4HTM, FAIM, C6orf62, AQP1, CCDC59, PHKB, CD84, IL17RB, CEP76, NR0B2, CAPN10, ATP5F1D, DPT, EDEM3, PPAN, UBE2C, ATP6V1E1, SYK, WASHC3, BCLAF1, SH3BP5, AP2S1, KNL1,
NABP1, ENC1, NPRL3, ARID5B, PRCP, ICOS, ZNF443, APOE, CCR9, LLPH, BTD, ELAVL2, ATP1A1, IDH2, CNPPD1, NOS3, AMDHD2, HNF4G, CDK17, MVB12B, XBP1

Down-regulated or lower (46):
- DHRS2 (dehydrogenase/reductase 2)
- DDR2 (discoidin domain receptor tyrosine kinase 2)
- GPR25 (G protein-coupled receptor 25)
- CCL5 (C-C motif chemokine ligand 5)
- TMEM258 (transmembrane protein 258)
- IARS2 (isoleucyl-tRNA synthetase 2, mitochondrial)
- PSME2 (proteasome activator subunit 2)
- ESRRA (estrogen related receptor alpha)
- MYCBP2 (MYC binding protein 2)
- FBXW7 (F-box and WD repeat domain containing 7)
- CCDC40 (coiled-coil domain 40 molecular ruler complex subunit)
- IPO13 (importin 13)
- TCEA2 (transcription elongation factor A2)
- CYLD (CYLD lysine 63 deubiquitinase)
- STAT5B (signal transducer and activator of transcription 5B)
- IDH2 (isocitrate dehydrogenase (NADP(+)) 2)
- CD7 (CD7 molecule)
- DCPS (decapping enzyme, scavenger)
- HHEX (hematopoietically expressed homeobox)
- OXCT1 (3-oxoacid CoA-transferase 1)
- PSMC6 (proteasome 26S subunit, ATPase 6)
- APIP (APAF1 interacting protein)
- GNG11 (G protein subunit gamma 11)
- ARHGDIB (Rho GDP dissociation inhibitor beta)
- AFF1 (ALF transcription elongation factor 1)
- CNTLN (centlein)
- ACTB (actin beta)
- EHMT1 (euchromatic histone lysine methyltransferase 1)
- GTF2A1 (general transcription factor IIA subunit 1)
- IGHM (immunoglobulin heavy constant mu)
- NR4A2 (nuclear receptor subfamily 4 group A member 2)
- CES3 (carboxylesterase 3)
- EIF4G1 (eukaryotic translation initiation factor 4 gamma 1)
- MELK (maternal embryonic leucine zipper kinase)
- CCDC33 (coiled-coil domain containing 33)
- POLR1G (RNA polymerase I subunit G)
- EGFR (epidermal growth factor receptor)
- URI1 (URI1 prefoldin like chaperone)
- DAXX (death domain associated protein)
- ARID4B (AT-rich interaction domain 4B)
- BEX4 (brain expressed X-linked 4)
- GPX3 (glutathione peroxidase 3)
- DEGS1 (delta 4-desaturase, sphingolipid 1)
- COL8A1 (collagen type VIII alpha 1 chain)
- GABRR2 (gamma-aminobutyric acid type A receptor subunit rho2)
- NPM1 (nucleophosmin 1)
